Gene list: SAMM50
Species: Homo sapiens
Database: Harmonizome dataset CM4AI KOLF21J CRISPRi Gene Perturbation Atlas
Description: SAMM50 sorting and assembly machinery component. This gene encodes a component of the Sorting and Assembly Machinery (SAM) of the mitochondrial outer membrane. The Sam complex functions in the assembly of beta-barrel proteins into the outer mitochondrial membrane.[provided by RefSeq, Jun 2011] (NCBI Entrez Gene Database, 25813)
Set type: gene perturbation
Association: gene-gene perturbation associations by differential expression of gene A following perturbation of gene B
Measurement: gene expression by RNA-seq

Increased expression (266):
VARS2, MAP3K14, CDPF1, GDPD5, MAPRE3, ACSBG1, PI15, PPARG, ANO1, CASP10, P4HA3, VSTM2L, GABPB2, GATA1, FAM217A, ZNF350, HPSE2, IPO13, TOX2, RBBP9, VCF2, TLE2, USE1, CCDC30, GABRE,
TMEM79, CPNE9, GALC, CXCL16, SYT9, ADAM32, GJA5, PLIN5, ACTRT3, ATG2A, PLVAP, PLCXD3, SIK1, LHCGR, PRR22, CSRP1, ZNF285, CCDC110, EPS8L1, PCDHB4, CACNA1I, NRROS, FOXB1, RGPD8, FAM229A,
MCOLN3, S100A1, PLEKHM1, CRYGS, STOML1, DPYSL4, KCNRG, NEU4, TUBB8, TBX15, PTAFR, TINCR, CLSTN2, DCDC1, OSBPL5, SLC15A2, PRX, DPYS, NOL4, ASNS, ATP13A1, CD40, PHETA1, CBARP, H2AC21,
ELFN1, OTOG, TUBGCP6, ALX1, SEMA4F, HEY1, FIMP1, GTF2IRD2, H2BC21, ETFBKMT, XNDC1N, DUSP13B, DRC3, LOC124906010, NPIPB12, SMIM45, H3C4, IQCN, DHFR2, GARIN2, PHETA2, BDKRB2, HTR3E, SPARCL1, SLC45A3,
BHLHA9, TGFBR3L, DEPTOR, CXCL14, ATP12A, CRLF2, PANX2, TLE6, KLHL31, SPDYE17, SPDYC, F8, F5, LAMA3, CDKL2, LTB, NOXA1, MGLL, CASKIN1, C5, ZNF862, CCR3, GABRB2, SLC22A4, PHOSPHO1,
SMAD7, ZNF701, BCL6B, NLRC4, MAN2A2, GP6, AQP8, ICAM3, FRAT1, CBX7, PEBP4, TCEA3, IBA57, TSNAXIP1, STAB1, ACBD7, TMEM74B, KRT7, TMEM102, GAL3ST4, ACOX3, FNDC4, ACRV1, KCNK7, ZNF136,
TRIM54, PROCR, VWA3A, RTN1, MMAA, ABLIM2, C2orf81, CNRIP1, GBX2, KRR1, SNAP91, ENTPD6, TMEM200B, CFB, CSDC2, PLCD1, ZNF497, MAPK4, FBXO43, PCDHA13, IGF1, TBX1, HK3, TOM1L2, CHIT1,
CFAP69, SMIM17, INCA1, CHST5, ZNHIT2, STEAP3, ST8SIA2, GALNT16, RPP14, PAQR6, NRBP2, NUTM2D, SUN3, LPAR6, ZXDB, ENG, SLC34A2, MMRN2, NLRP2, SNAI2, POPDC3, KCNK10, PM20D1, TWIST2, HRC,
ZNF829, ENDOD1, ANKRD31, ZNF804B, DIABLO, RBM33, ALDH1L1, MAPK15, C16orf54, LY75, TSPEAR, ZFP69B, BMPER, KDM5C, NBPF19, MAD1L1, CCDC6, SPDYE5, DRAM1, AASS, OSBPL9, ATF6B, IZUMO2, MTFR2, RFC3,
AGO1, SHC3, SLC25A3, DAPK3, KDM1A, HEATR3, SNRPB2, RBFOX2, DIPK1A, MBOAT1, CAVIN1, RNF187, CHD9NB, PLTP, YARS1, LYRM1, CACUL1, GAS2L3, EYA1, SERAC1, ODR4, BHLHE40, ECE2, CNBD1, PTPRO,
DLGAP3, MFSD2B, CD200R1L, LMO2, WDR24, AEBP1, OTOGL, SLC7A10, MYO5A, CHST15, ZNF507, GALNT12, ATRAID, ZNF529, PSMD12, CTR9

Decreased expression (168):
FBXO46, LAMTOR3, ARHGDIA, MARCHF8, WDR41, SLC2A8, CMTM3, PQBP1, GRB14, VPS50, PBK, ZNF573, ZNF484, TMEM184C, WSCD1, CDKN2AIP, TMEM259, GABPA, WRAP73, THAP2, ALAS1, ZNF135, CCP110, DNASE1L1, ARRB1,
SLC35E1, COBLL1, INAVA, NAT9, TJAP1, NET1, GYS1, WRAP53, CD109, FABP6, SENP8, PNCK, CCDC85C, OLFML2B, BSN, SNX15, KIF25, COL12A1, CCDC80, ZNF354B, SNAI3, SLC30A1, XKR9, TRIM69, PPIL6,
ZNF574, PLEKHA6, ZNF28, CREB3L4, ZIK1, RAB37, PANK4, DNAI4, ZNF723, FERRY3, SCN4A, INO80B, ACMSD, TEF, ZBTB49, IQCE, RCBTB2, ZNF19, PLPP6, PRTFDC1, ATP9A, CPNE5, ZNF177, ZNF280B, MAP2K5-DT,
AMDHD2, TRPT1, TMEM37, LMF2, HCFC2, CTC1, PNPO, TNNI3K, SCX, MCAT, CACTIN, TRMT2A, MORC4, TCTN2, ZSCAN9, AMER1, SLC25A30, DNAJB9, C22orf23, SLC18A2, UNC5B, ADAM19, DNAJB2, PYY, SLCO5A1,
HLA-F, ZNF212, RDM1, TMUB1, CHRM3, POLR1H, DYRK1A, RCOR2, ADARB1, DDHD1, SYNC, ABHD13, APBA2, TMX3, POLR2L, BCL2L11, ERGIC2, HMCES, ZNF37A, CLDN3, RUSC2, SLC4A2, KPNA5, RABIF, GRWD1,
DACH2, PITPNB, GALNT18, ZNF718, CCND3, ZNF490, YIPF2, ZC3H6, RIMKLB, CD72, IKZF5, ZKSCAN5, EFHD1, FBXL15, GLIS3, CAMSAP3, IGLON5, C11orf65, PCDH10, LRRN3, TET2, ZNF2, SIGMAR1, TRAF5, BLOC1S2,
TOPORS, CSRNP3, TPP1, CNTN1, SFT2D1, VMP1, ZSWIM7, NOP53, TMEM126A, XRCC6, SSH3, FBXW5, TSFM, LONRF1, CPNE2, ME2, GK5, ERCC2
